# Enhancer Spt5 Directly Couples GSE132029 1

Organism: Mus musculus
Source: Enrichr library RNAseq Automatic GEO Signatures Mouse
Set type: genes differentially expressed between conditions of a GEO RNA-seq study

Up-regulated or higher (250):
Icosl, Agbl3, Etfrf1, Arhgap1, Nfe2l2, Tsc22d1, Slc61a1, Atp6v1d, Ctdsp2, AA415398, Tor4a, E030030I06Rik, Gltp, Dnai4, Myl12b, Hsbp1, Tmem140, Gimap9, Mttp, Ccdc122, Azin2, Irf2bp2, Ppt1, Tmsb15b1, Map1lc3b,
Slc18a1, 1600012H06Rik, Zmat1, Ifit2, Smad7, Nabp1, Higd2a, Hs1bp3, Ptger2, Uqcc5, Taf12, Ptprj, Cdkn1b, Txlnb, Amigo2, Pex39, Ddx3y, H2bc21, Plekhb2, Uty, Tmem91, Nrm, Pigt, Mrpl39, Fam120c,
Galnt4, Sack1g, Sh3bgrl3, Wsb2, Tlr3, Fam167a, Ankmy1, Hfe, Zbtb6, F9, Cmc1, Spib, Pskh1, Cyria, Plekhg2, Surf1, Pctp, Kdm5d, Tmem35b, Gpr107, Epm2aip1, Neurl3, Tpp1, Tcta, Eno3,
Nr4a3, Ppfibp2, Ube2d1, Cx3cl1, Pmel, Thtpa, Marcksl1, Degs1, Ifit1, Pbk, Trim7, BC049715, Tor1aip2, Poln, Ccr7, 4933406P04Rik, Bsdc1, Snap47, Cmc4, Atxn7l3b, Cln6, Fam222b, Calhm6, Tgfbrap1, Saxo2,
Natd1, Atp6v0c, Spg7, Rhbdd2, Lynx1, Oprl1, Atn1, Nbdy, Atp6ap1, Stard5, Nipsnap2, Tmem127, Foxo4, Dhx57, Lrrc51, Tspyl1, Bphl, N4bp2l1, Dusp6, Phf21a, Rnf157, Pigm, Ehd2, Foxj2, Ulk2,
Slc14a1, Ubxn2b, Kbtbd6, Tnp2, Pdrg1, Cdk5r1, Chrnb2, Kbtbd7, Zfhx2, Eif2s3y, Grina, Dzip1, Grcc10, Blcap, Fam221a, Stx6, Cyb5rl, Rassf4, Zfp119b, Tgif1, Steap4, Trex1, Slc35a5, Ntng2, Tnfrsf10b,
Ptgr2, Nfkbiz, Grn, Klf10, Smim14, Btg2, Zc3h12a, Supt4a, Samd15, Tlr6, Ly6d, Cpm, Atf5, Rnasek, Icam1, Taf13, Zbtb5, Ly6i, Spata2, Cpd, Itsn1, Vwa8, Setd1b, Ganc, Marchf3,
Cfap97, Extl2, Zfp281, Fech, Kansl1l, Fbxl20, F8, Rad9b, Pik3r3, Pigh, Hmgn3, Cbx6, Slc31a1, Gpr19, Ranbp6, Tmsb15l, Gtf2a1, Mon1b, Rnf43, 5330438D12Rik, Borcs8, Slc39a9, Btg1, Snapc5, Tnf,
Cmya5, Krt222, Btbd2, Dtx4, 9530068E07Rik, Tmem260, Mtch1, Sowahc, Plgrkt, Clec2i, Spg11, Orai1, Irgm2, Kctd12, 0610009L18Rik, Gcnt1, Prcp, Map10, Wdr81, Srr, Bbln, Sumf1, Patj, Madcam1, Snn,
Leprot, Cnnm4, Trappc6a, Mreg, Arrdc3, Rprd1a, Id2, Syt11, Tmem132a, Crebrf, Adm, Ufsp1, Tob1, Mfap3, Chmp1b, Wee1, Asah2, Rnf166, Clec2g, Tmtc3, Ccl25, Tgoln1, Sirpa, Rdm1, Cd52

Down-regulated or lower (250):
2310022B05Rik 9430038I01Rik Aars1 Abcb6 Abcb8 Actr3 Actr3b Adam19 Adsl Aff3 Ahcy Aicda Aldh18a1 Aldoa Ankrd37 Anp32b Apobec1 Apobec3 Arl5c Armcx2 Asns Ass1 Atf4 B3gnt7 Bach2
Bag2 Batf BC035044 Bcat1 Bcat2 Bdh1 Bend5 Birc3 Bnip3 Carm1 Cars1 Cd22 Cd320 Cd83 Cd96 Cdca7 Chd1l Chst10 Ciart Coro1a Cpox Cse1l Ctps1 Cyp51 Cyth4
Dcbld1 Ddx17 Ddx21 Ddx39a Ddx39b Dek Dhx15 Dis3 Dmwd Dnpep Eef2k Egln3 Eif2s2 Eif4a-ps4 Eif4a1 Eif4ebp1 Elovl6 Endog Eno1 Eps8 Ercc6l2 Ewsr1 Exoc6 Exosc8 Ezh2
Fcer2a Fdft1 Fdps Fgd2 Fubp1 Fut4 Galk1 Gars1 Gatm Gbp2 Gimap4 Gimap6 Gm10401 Gm21596 Gm6210 Gm9892 Gnb4 Gnl3 Gpcpd1 Gpr15 Gpt2 Grap Gstt2 Hax1 Hemgn
Herpud1 Hmgcr Hmgcs1 Hnrnpa1 Hnrnpa2b1 Hnrnpa3 Hnrnpd Hnrnpdl Hnrnph1 Hsp90ab1 Hsp90b1 Hspa5 Hspa8 Htr7 Hyou1 Iars1 Ifrd1 Ifrd2 Ighe Ighg1 Il1r2 Il21r Il2ra Il2rb Il4i1
Il4ra Impa2 Impdh1 Irf8 Itfg2 Kat5 Kcnn4 Kdm5c Klhdc2 Kyat3 Lcp2 Ldha Lmo7 Lpxn Lss Mars1 Mat2a Mid1 Morf4l2 Mri1 Mrps28 Mtdh Mthfd1l Mthfd2 Myadm
Myo1g Nab1 Nars1 Nbn Ncf1 Nefh Neil1 Nfkb1 Noc2l Nono Nop53 Nop58 Npm1 Nsdhl Ntan1 Nubp1 Nucleolin Nup37 Nxn Pck2 Pdia6 Pdk1 Pfkl Pfkp Pgk1
Pgm2 Phgdh Pik3r5 Plscr3 Ccn3 Pmepa1 Pole2 Pou2af1 Ppid Prkd2 Psat1 Psph Lars1 Rabggtb Rasgrp2 Rbm10 Rbm39 Rbmx Rcc1 Riox2 Rrm2 Samsn1 Sars1 Satb1 Sdf2l1
Sell Serbp1 Sesn2 Sh2d2a Slc16a3 Slc19a1 Slc1a4 Slc25a19 Slc2a1 Slc6a9 Slc7a1 Smc4 Snx2 Acat2 Socs2 Spag7 Spata6 Spire1 Spop Srm Srsf3 Srsf7 Ssbp3 Stat4 Stc2
Stk39 Supt5 Sytl3 Tacc2 Tardbp Timd2 Tipin Tle1 Tnfrsf8 Top2a Tpi-rs11 Tpi1 Tpm4 Trib3 Tspan2 Tubb2b Ubxn8 Uqcc2 Utp14a Vegfa Vim Wdr43 Yars1 Yeats4 Zbtb32

Study: GSE132029
